Lipopolysaccharide 11970143 human GSE5504 sample 3485
Homo sapiens, Enrichr library Drug Perturbations from GEO

Study: GSE5504
Set type: genes differentially expressed after treatment with a drug or compound
Resource: http://www.ncbi.nlm.nih.gov/geo/

Up-regulated or higher (428):
SP110, S100A12, NFKBIZ, RAPGEF2, LOC644090, SLC35F5, TNFAIP2, CYP7B1, APOO, RASA4CP, HMGCS1, CLEC4D, USP6NL, GADD45B, ZC3H12A, NOD2, BRCA2, STX11, S100A8, RND3, ALCAM, APOBEC3B, STARD5, MAOA, AIM2,
HMGCR, SFT2D2, PIM3, RAP2C, PRKAR2B, HSD11B1, BID, SQLE, DHX58, PDGFRL, MAFB, IFI44, CCNYL1, DCP1A, EPHB2, SLC25A28, RARRES1, CALHM6, SHFL, TNFSF13B, LOC100287628, TRIP10, SLC1A2, AKR1C3, IFIT2,
BLNK, AMPD3, TAP2, IFITM3, IFIT1, ITGAV, TIMP1, CCL8, PTGS2, GK, FSCN1, SDF2L1, LRP12, IRF1, LHFPL6, PANX1, APOBEC3G, SAMD9, SLC7A11, TNFSF10, TNF, MAP3K8, MMP7, CD274, CD40,
TRAF1, CFB, ETS2, ACOD1, GBP4, PIWIL4, OVOS2P, ISG15, SLAMF7, LOC100132891, RASGEF1B, EIF2AK2, LOC100288617, RTN1, CXCL8, ITGB8, IER3, TRANK1, CD38, TNFAIP8, IFNGR2, SOD2, SLC39A8, LOC285628, GALNT4,
CXCL5, RAB39A, LHFPL2, MASTL, NAMPT, SLFN12, TRIM22, CBR3, FPR2, NFKBIE, NEMP1, SLC2A6, TLR2, SAMD9L, CLEC4E, RIT1, HYOU1, CMPK2, CXCL1, CTPS1, TIFA, CSRNP1, ASAP2, POGLUT1, TAGAP,
PPM1K, ZNF702P, HSPA5, H2BC4, IL7, DENND5A, HESX1, MDFIC, CCL7, ADGRG2, ETV7, TRIM21, SECTM1, FAM20A, IL15RA, UBP1, ELOVL7, IRAK2, CASP5, OAS1, BAZ1A, FFAR2, GIMAP6, IL10RA, RGL1,
FMR1, PNPT1, MYO1G, TNIK, ZFY, PLA2G4A, EPSTI1, BRIP1, LOC731424, ZNFX1, TIMP3, APOBEC3A, TFEC, GADD45G, HMOX1, UBD, TRAFD1, DDX60, MSC, IL12B, BCAR3, TRIM26, JAG1, FUT4, EBI3,
NFE2L3, HES4, DDX21, SLA, LAMP3, PML, OAS2, RNF213, ADPRS, CCL3, TOR1B, TNIP3, ST8SIA4, SGPP2, AICDA, STK17A, LAP3, PHACTR4, SLC41A2, CMTR1, HERC5, ELF4, ZC3HAV1, TNFRSF9, PLAAT4,
CCR7, ZNG1F, TNFAIP3, PTGER4, BIRC3, STK26, JAK2, ZNF746, LOC440896, ZC3H12D, STAT1, OLR1, OASL, PRPF3, IL7R, SLCO3A1, CCL20, CCR5, CCL4, SIGLEC1, STARD4, RUSC1, SMAD7, CCL23, MMP12,
RPP40, CRELD2, GCH1, GBP1, ATL1, KYNU, TLR8, TSPAN33, ZNF200, TDRD7, IL1RN, LSS, CHST2, TAP1, BLZF1, GBP3, PPA1, LYSMD2, MX1, HELZ2, TLR3, IFI44L, MS4A7, LIMK2, ICAM1,
DUSP5, EPB41L3, IFI6, ZP3, NEURL3, SAMSN1, ALAS1, NDP, MICB, IRF7, RASGRP1, PFKFB3, IL1R2, PDE4B, CXCL3, TMEM255A, HS3ST3B1, IRF2, CCL2, TJP1, CRIM1, CCL15-CCL14, C1QB, MOB3C, CSF2RB,
PSTPIP2, IL2RA, ZFAND2A, CFLAR, TAF1A, LILRB2, ZNRF2, NCF1C, RUMY4, SERPINB9, CKB, PARP9, GCLM, FLJ32255, TNFSF9, NMI, TCF4, NLRC5, MIR155HG, CSF1, ENPP2, RIGI, MARCKS, GIMAP7, TMEM268,
NFKB1, GBP2, STAT4, GMPR, FAM177A1, SLFN5, NFKB2, GIMAP8, MARCKSL1, IFIT3, OAS3, CXCL10, PDLIM1, DSP, DAPP1, UBE2S, LRRC32, ARRDC3, STBD1, DNAAF1, IL1B, NBN, RSAD2, GK3, USP30-AS1,
CD80, RTP4, HSPA1B, IFI27, GTF2B, RNF144B, TLR7, WTAP, CYP27B1, SKIL, STAT2, DNAJA1, ALOX15B, LYRM4, APOL1, MCL1, APOL6, NR4A3, IFIH1, SLAMF1, PLAT, ENDOD1, EPOP, PALM2AKAP2, PTGER2,
SPECC1L, EHD1, FSD1L, XAF1, PTPRJ, BPGM, MSMO1, LOC100506935, MS4A14, CXCL9, RAB33A, HMGN2P46, IFI35, IFITM2, ISG20, PLSCR1, SNHG15, GRAMD2B, BATF2, ACSL1, APOL3, F3, MPEG1, LOC100288675, TMEM97,
PLAGL1, LINC00158, FBXO6, MXD1, HCAR3, KCNJ2, FCAMR, ADM, PTX3, ADA, CXCL11, BAK1, RNF19B, CHI3L2, VRK2, SPAG1, CCL1, LYN, IFIT5, IL15, NT5C3A, FAM225A, GPD2, NFKBIA, FKBP5,
IDO1, KMO, AKR1C2, CASP7, CLEC5A, ATP2B1, MX2, TNFAIP6, CSF1R, NCF1, GPR84, SAMTOR, NINJ1, SERPINB9P1, IL6, CCL5, STAP1, USP18, SLC43A2, CCNA1, MCOLN2, GBP5, INSIG1, XRN1, CMKLR1,
IFITM1, RIPK2, CXorf38

Down-regulated or lower (172):
AARS1, ABHD10, ABHD2, ADORA2B, AFAP1L1, AGO1, AGPS, APPL2, ARHGAP15, ASB13, ASB2, ATF4, ATOSA, AVPI1, BEX2, C15orf61, CBX7, CD300LF, CDC42EP3, CDCA7L, CDH1, CEBPA, CERT1, CHAC1, CHN2,
CHST15, CITED2, CLEC4A, CLGN, CLIP4, COL15A1, COQ10A, CPEB1, CSRP2, CTH, CXCR4, DAB2, DBP, DDIT3, DDIT4, DDIT4L, DENND2B, DEXI, DNASE2B, DUSP2, EGR1, EIF4EBP1, EPS8, FAM13A, FANCE,
FLRT2, FNBP1L, FOS, FRAT1, GAS2L3, GDF15, GJB6, GOLPH3L, GPAM, GPER1, GPR34, GPT2, GRAMD4, GRB10, H2AZ1, HHEX, HLTF, HSPBAP1, ID3, IL1R1, IRAG2, IRS2, ISM1, JAML, JMY,
KBTBD3, KLHDC8B, LDLRAP1, LOC100129550, LOC100505592, LOC100509635, LOC285812, LOC729680, LOC93622, LRATD2, LYPLAL1, MAF, MBNL2, MBOAT1, MEGF9, MPG, MRGPRF, MSH2, MTARC1, MTFR2, MTMR1, MXI1, NCAPH, NLRC4, NLRP12,
ORAI3, OSGEPL1, P2RY13, PAQR8, PELI2, PHGDH, PIERCE2, PIK3C2B, PLCXD1, PPARG, PRAG1, PRAM1, PRIM1, PSAT1, PSTPIP1, PTER, RAB11FIP1, RAB27A, RAB38, RETREG1, RFC4, RFLNB, RGS16, RGS18, RGS2,
RNF125, RTN4R, S100P, SAMD13, SESN2, SH3RF3, SHISA2, SHMT2, SIDT1, SLAMF6, SLC1A5, SLC26A11, SLC38A1, SLC38A2, SLC5A3, SLC7A5, SPATA12, SPRY2, ST6GALNAC3, SYTL1, TBC1D2, TDRD3, TEX2, TGFBR1, THYN1,
TIGD2, TIPE1, TLR5, TMCC3, TMEM117, TMEM170B, TMEM71, TNFRSF10D, TOB1, TOGARAM2, TRIB3, TXNIP, UHRF2, USP3, VLDLR, VWA5A, XPOT, YPEL4, ZBED3, ZMAT3, ZNF331, ZNF589
